Organism: Homo sapiens
Source: CM4AI KOLF21J CRISPRi Gene Perturbation Atlas, Harmonizome

Up-regulated genes (162):
ABCA4, ABCA8, ABI3, ADAMDEC1, ADAMTSL5, ADORA3, ADRB3, AGAP2, ALOXE3, ALX4, AMBP, ANKRD62, AQP1, AQP3, AQP7, ARL17B, ARR3, ASCL1, BEX1, BMP3, BRDT, BTBD17, BTG4, BTK, C11orf87,
C19orf67, C2orf66, C2orf80, C5orf46, C7orf57, C9orf57, C9orf78, CARD6, CATIP, CCDC102B, CCDC158, CCNB3, CDCA7L, CDH19, CEACAM20, CFHR3, CIST1, CKM, COL17A1, COL6A5, CORO6, DNASE2B, DSPP, DUOX2, EFNA2,
FABP9, FAM186A, FGF16, FMOD, FOXQ1, FOXR1, FOXS1, GARIN1A, GFI1, GFRA3, GHRL, GLP1R, GNG13, GNRHR, GOLGA6A, GOLGA6D, GP1BA, GREP1, GYPB, H2AL3, H2BW1, H3C3, HBD, HRG, IGFBP7,
IP6K3, IQCH, IRF9, JAML, KCNMB1, KCNS1, KIFC3, KPNA7, KRT17, LDB3, LHX6, LRRC32, LST1, MAG, MAP3K7CL, MEIG1, MEP1A, MEPE, MID2, MIXL1, MYO16, MYO1G, NKAIN4, NPAP1, NRAP,
NYAP2, OR10A2, OR51I2, OTP, P2RY2, PGA5, PHF19, PI16, PIGZ, PLB1, PON1, POU4F1, PROC, PROZ, PRPH, PRR35, PRSS50, PSTPIP1, RAB10, REN, RGR, RIIAD1, RNASE11, RNF17, RSPH6A,
RSPO1, SENP8, SERPINB4, SERPIND1, SGCA, SIX6, SLC10A6, SLC22A10, SLC24A1, SLC28A2, SLC6A3, SMC6, SMG9, SMIM31, SOST, SRARP, STAB2, STK31, TAS2R13, TAT, TCN1, TFEB, TMEM176B, TMEM183A, TMEM238L,
TMLHE, TMPRSS11F, TNFSF18, TPTE, TRIL, TRIP11, TRPV5, UTS2B, WNT2, XKR3, ZNF556, ZNF662

Silenced gene: ADI1
